lysophosphatidic acid 3988 human GSE26309 sample 3225
Homo sapiens, Enrichr library Drug Perturbations from GEO

Study: GSE26309
Set type: genes differentially expressed after treatment with a drug or compound
Resource: http://www.ncbi.nlm.nih.gov/geo/

Up-regulated or higher (304):
LYST, CCN1, SMAD3, MCL1, GZMB, RHOF, KLF13, ACTBP9, TOR1AIP1, RND3, GPRC5B, MAB21L4, ETS1, MALL, MARCHF3, MAP7D1, ANO1, KLHL21, EZR, SPEN, PTPRE, MITF, SMTN, HSPB8, NDEL1,
S100A2, KPNA4, RGS2, TMEM158, TJP1, MET, RIPOR1, SFN, SEC14L1, PLCXD1, EIF5, YOD1, ATP2B4, FHL2, TM4SF1, TBC1D2, ITPRID2, AMOTL2, STBD1, UBE2H, GPR183, ITGB6, SLC12A6, CCDC93, TOX3,
CDK7, CCK, CORO2A, SLC9A2, MNT, SERPINB8, EFHD2, OXSR1, RBMS1, MMP1, MYC, KRT13, C3orf52, ZBTB1, CITED2, ASAP2, BCL2L1, DKK1, FOXO1, NAB1, LAMP3, PHLDA1, CDC42EP2, MAOA, NFKB2,
VCL, ERCC1, ZC3H12A, KRT34, NR3C2, MYO1E, ITGA2, SDC4, CTNNAL1, AGO2, LRRFIP1, SPRR2B, CORO1C, SERPIND1, EMP1, RASA2, ARHGAP29, USP12, BDKRB2, MFSD12, TES, CLDND1, TPM4, HEG1, C1orf116,
MYH4, ASB6, EMP3, THBS1, DUSP4, TRIB1, LCP1, GNA13, IER3, FOXO3, CDCP1, MSMB, BCL10, OSMR, MGLL, RAB8B, RTN4, NEDD9, MAST4, PLAT, AP1S2, IGF1R, KRT81, SPSB1, LYPD3,
PPP1R13L, HOMER1, GLS, MXD1, LAMB3, PANX1, DUSP1, KRT6C, TRIO, PDLIM5, EDN1, CXCL8, RELB, GTF2IRD1, MAP1LC3B, WWTR1, GFPT2, SERPINE1, PXN, CLCF1, FBXL18, SIK1, IRF6, TMOD3, STK10,
PLAUR, MEF2A, SERPINB2, SMURF2, ARID3B, ELL2, CYTH2, SLCO1B3, EXT1, ENTPD7, RAP1B, NPPB, LINC00342, KRT33A, MOSPD1, EPPK1, ABHD3, ZBTB43, CCL3, FOXO3B, CA2, NFAT5, IGF2BP2, CXCL3, BMI1,
TNFRSF21, TGFA, LAMC2, DLGAP4, KRT6A, DRAP1, PALLD, ATXN1, FER, UGCG, PLEC, CAPRIN2, UPP1, NFIL3, SHB, PTK2B, DUSP7, CLDN1, CREB5, CCL4, PRSS22, CRISPLD2, KRT23, SLC7A11, SRF,
IL6R, B4GALT5, CAVIN1, HPCAL1, INPP1, RCOR1, KLF10, VPS37B, MMP10, SOWAHC, AKAP12, KRT6B, ZYX, TNFRSF12A, AQP3, MAFF, TNFRSF9, KLF5, KCNK1, CLDN4, KLF4, CD44, GRAMD2B, EGFR, TIPARP,
TUBB2A, KLF6, BMP2, AFF4, FGD6, BIRC3, LAMA3, F2RL1, RTN2, ANXA1, PAQR5, EFNB2, LIF, NDRG1, RAB11FIP1, FOSL1, IL6ST, LPCAT4, MCTP1, EHD2, GPRC5A, MAP2K3, PDLIM2, F3, CDH1,
ABAT, TNFAIP1, ITPKC, NFKB1, GBP1, CALB2, ISG20, BCL3, SPRR1B, ARHGEF18, INSIG2, ASAP1, RRAD, SYBU, VASP, NFKBIA, CPOX, UAP1, DUSP14, ARHGEF2, SERTAD2, TICAM1, ADGRG6, MTCL1, CD55,
PPP1R15A, PIM1, FCMR, LOC100127972, TNFAIP3, LITAF, TAGLN, GJB3, KCTD9, CDR2, SCHIP1, KRT17, BTG1, MIR22HG, NCF2, KRT75, BCAR3, CDR2L, RABGEF1, COMMD3, SLC20A2, PICALM, IL4R, CAMTA1, SERPINB5,
ABTB2, NUP50, ZNF281, EPHA2

Down-regulated or lower (296):
ABHD4 ACAT2 ACTMAP AKR1C3 AMACR AMIGO2 ANKRA2 ANKRD13C-DT ARHGAP19 ARID5B ARMCX5 ASPM ASTN2 ATF7IP2 AURKA AURKB B3GNT1 BAG2 BIRC5 BLM BOLA1 BORA BRCA1 BRCA2 BTN3A2
BUB1B C1GALT1 C9orf40 CASD1 CASP8 CCNA2 CCNB1 CCNB2 CCNF CDC23 CDC25B CDC7 CDCA3 CDCA8 CDK1 CDKN2C CEBPB CEMIP CENPA CENPC CENPE CENPF CENPI CENPM CEP192
CEP57 CETN3 CHAF1B CKAP2 COL4A2 COQ9 CPT2 CXCL10 CYBC1 CYP1A1 CYREN DAB2 DBF4 DCLRE1A DDB2 DENND2D DENND4C DEPDC1 DET1 DHCR24 DHCR7 DISC1 DLEU1 DLGAP5 DNA2
DNAJC22 DSN1 DTL DTX4 DTYMK EAF2 EDC3 EFNA1 EFNA4 EPS8 ERI2 ESPL1 ETFB ETS2 EZH2 FAM86B1 FANCG FANCL FDFT1 FGF20 FILIP1L FIRRM FPGT FZD2 FZD7
GALNT6 GEMIN2 GINS1 GINS2 GLT8D1 GMNN GNPDA1 GOLPH3L GPX2 GRHL2 GTF2H2C GTSE1 HCP5 HELLS HJURP HMG20A HMGB2 HMMR HMOX1 HOXC6 HSD17B2 HSD17B7 HSPA4L HSPBAP1 IFNB1
IL17RB INTS7 INTS9 ISL1 ITPKB JADE3 KCNJ2 KIF11 KIF14 KIF15 KIF18A KIF18B KIF20A KIF22 KIF2C KIF4A KIZ LGR4 LGR5 LIAS LIMK2 LIPT1 LMNB1 LRIG1 LSM14B
LSS MAD2L1 MANEA MCM10 MCM2 MCM3 MCM5 MCM6 MEIS2 MID1 MIS18BP1 MKI67 MLLT3 MRPS27 MTERF3 MTMR4 MTUS1 NAA40 NAGPA NCAPD2 NCAPG NCAPH NDC80 NEIL3 NEK2
NHEJ1 NHLRC2 NIF3L1 NR1D2 NUDT6 OARD1 OIP5 ORAI3 ORC1 PBK PELI2 PER3 PEX11B PEX2 PFAS PGCKA1 PHF21A PHIP PHLPP1 PIK3C2B PIK3R1 PIK3R3 PIMREG PIP5K1B PIR
PKD2 PLK1 PLLP PLPP3 PMS1 POLA2 POLD3 POLE2 POP5 PPFIBP2 PPM1H PRC1 PRIM1 PRKCQ PRR15L PRUNE1 PSRC1 PTGS2 RACGAP1 RAD51AP1 RAD51C RAD51D RASGRP1 REV3L RFC3
RFC4 RFC5 RGS3 RMI1 RMND1 ROR1 RPA2 RWDD2A S100A4 SAXO6 SEMA3C SEMA4D SESN1 SGK3 SKA1 SLC19A2 SLC1A3 SLC26A2 SLC2A10 SLC35E3 SMCO4 SNAPC1 SOS1 SOX12 SPAG5
SPATA7 SPDL1 STIL SUOX TACC3 TBC1D31 TBC1D4 TENT5C TFB1M TGFBR3 THEM6 TIPIN TMCO6 TMEM177 TMEM268 TMEM97 TNS3 TOP2A TPX2 TRAIP TRMT1L TRMT61B TROAP TTC23 TTI1
TTK TUBGCP5 TXNIP UBTD1 UGT1A10 UNG UVRAG VIPAS39 WBP1L WDHD1 XPC YEATS4 ZBED8 ZC3H4 ZFYVE26 ZMYM3 ZNF280D ZNF302 ZNF652 ZSCAN16 ZSCAN31
